Omeprazole_KATO III
Homo sapiens, Harmonizome dataset Tahoe Therapeutics Tahoe 100M Perturbation Atlas

Omeprazole perturbation in KATO III cell line (Tahoe Therapeutics)

Set type: drug perturbation
Association: gene-drug perturbation associations by differential expression of gene following drug perturbation
Measurement: gene expression by RNA-seq

Increased expression (100):
FGFR2, NPSR1, ITGA6, GMDS, MAML2, EMP1, PDIA3, CEMIP, EZR, HSP90AA1, HSP90B1, SPTBN1, HSP90AB1, SYNE2, KRT18, FAT1, APLP2, PGK1, VEGFA, AGAP1, MBNL2, CTNNB1, ENO1, PKM, HNRNPA2B1,
AHR, PDIA6, EHBP1, HSD17B12, FLNB, MYH9, ANXA2, ANXA1, TNIK, P4HB, PABPC1, POTEF, EEPD1, P4HA1, CEACAM6, DSPP, ANLN, FNDC3B, NCOR2, CALR, AGR3, COBL, ARHGAP32, PCBP2, KRT19,
CDK6, ASPH, DSTN, ASAP2, CANX, ESYT2, TRAK1, EGLN3, YWHAZ, CCNY, PPP1R15A, TOP2A, MACF1, GPRC5A, SLC2A1, ATXN1, IQGAP1, NEDD9, HMGCS1, AHNAK, TBL1XR1, ADAM9, EIF2AK2, ADD3, B2M,
ARHGAP26, FOS, HYOU1, SIK3, TPM3, SLCO1B3, CEACAM5, RNF213, YWHAG, CD46, KRT8, TES, DNAJB11, LDHA, HNRNPU, INSIG1, ERO1A, ITGB1, WWC1, NFE2L1, TMEM123, HUWE1, SLK, DNAJC5, PDIA4

Decreased expression (100):
TPT1, TMSB10, RPL23, RPS25, RPS19, HSPA5, RPL35A, RPL26, S100P, FTL, RPLP1, RPL12, RPL37A, RPS24, RPS3, ARL6IP1, RPL34, EIF1, RPL19, RPL30, RPL18, RPS8, GPX2, RPS6, H1-0,
RPL36, RPL36A, RPL35, RPLP2, HLA-C, RPL28, RPS17, TAF1D, RPS27, RPS21, RPL17-C18orf32, IER3, LOC102724023, RPL37, ASNS, RPS16, RPL38, RPS12, RPL9, PNISR, UQCRB, RPS29, RRBP1, RPS20, RPS27A,
SERF2, ATP5F1E, RPS5, RPS14, GNAS, RPL4, CD55, UBB, SEC22A, GSTP1, RPL32, RPL31, FAU, COX6B1, HLA-B, FAAH2, NT5C2, COXFA4, RPS11, EDF1, RPS4X, ROMO1, RPL27, RPL5, ACTG1,
PRKN, SLC25A36, ALDOC, RB1CC1, ITFG1, SELENOK, PPDPF, RPL36AL, SLC25A5, COX5A, PRRC2C, ERLEC1, SENP5, AGR2, RAB1A, S100A10, HMGB1, PAN3, RPL8, UBE2B, PSMA2, ARPC1A, KLHL24, ARF1, RPLP0
